TGFB3 Palatal shelves E16.5 GSE45568
Mus musculus, Enrichr library RNA-Seq Disease Gene and Drug Signatures from GEO

Study: GSE45568
Set type: genes differentially expressed between conditions of a GEO RNA-seq study
Resource: http://www.ncbi.nlm.nih.gov/geo/

Up-regulated or higher (498):
Krt1 Abcc9 Myog Mybph Tnn Rtl1 Zic4 Col14a1 Serpinb12 Msx1 Obscn Lmna Tmod3 Msc Ckm Celf2 S100a16 Actc1 Bmp1 mt-Nd2 Tnnt3 Gsto1 Plagl1 Myom2 Pou3f3
Idh2 Svil mt-Atp8 Hspb1 Dmpk Ifitm5 Col1a1 Myl1 Phex Csrp3 S100a11 St3gal1 Cd44 Tnc Emilin3 Idi2 Myom1 Dchs1 Dmp1 Loxl2 Obsl1 Fndc3c1 Ttc28 Sulf1 Ogn
Axl Gm13237 Lpp Igsf10 Sbsn Peg10 Fibin Net1 AW551984 Dsc3 Tnnc1 Gm5537 Mfap4 Trps1 Palld Dlx1 Ibsp Itgav Mki67 Myh7 Ltbp1 Atp1b4 Pxdn Lratd1 Spats2l
Rpl17 Epha3 Shox2 Vash2 Ptprd Rps24 Tmem131 Col6a6 Neurod6 Tpm2 Kera Tcf7 Hspg2 Ptgfrn Tceal7 Gli1 Klf4 Col5a3 Kmt2d Rpl31-ps8 Ppp1r14b Gxylt2 Casq2 Slc25a24 Tead2
Clcn5 Zfhx4 mt-Atp6 Pgm5 Ehbp1l1 Amotl1 Klhl41 Anxa1 Ppp1ccb Mustn1 Abi3bp Wipi1 Sema5a Iffo1 Nhsl2 Aak1 Parm1 Des Rpsa Foxf1 Sp6 Rpl15-ps3 Dlx2 Eif2s3y Vgll3
Apobec2 Pdlim4 Spink5 Rpl19 Trio mt-Nd6 Krt4 Ryr1 Gm8203 Plxna2 Arhgap29 S100a14 Idi2l Gapdh Hba-a2 Map7d1 Tnnc2 Arpp21 Cacna1g Gpr153 Aspn Fat1 Trim55 GM11518 Camk2a
Col6a2 Kdm5d Ehd2 Emp1 Ppl Huwe1 mt-Nd1 Uba52 Capg Asprv1 Actn2 S1pr3 Tnmd Heg1 Perp Mpped1 Ubr4 Twist1 Tgfb1i1 Calml3 Tmprss11b Myh11 Osr1 Lmod3 Srl
Chodl Rps16 Krt13 Rbms2 Mal Epha7 Col12a1 Mmp13 Arhgap10 Sh3pxd2a Rps27a-ps3 Hook3 Frzb Agtr2 Nrk Col5a2 Cryab Pde5a Acta1 Bin1 Myo18b Spp1 Runx2 Anxa2 Dsp
Ltbp4 Dlx3 Cdkn1c Cav3 Dst Acta2 Sprr3 Vcan Igf2 Lgals1 Unc45b mt-Nd4l Amot Antxr1 Tbr1 Col7a1 Pard6g Tnnt2 Barx1 Fam162a Hrnr Grb10 Slit3 Pappa2 Krt6a
Sim2 Cavin3 Flna Nfic Cd34 Itgb5 Dcn Ccn4 Carm1 Stard9 Pbx1 Cxcl14 Dsg3 Dsg1b Ank1 Macf1 Foxf2 Col3a1 Cldn1 Trim29 Sfn Sp7 Nfix Mymk Notch3
Zcchc24 Hbb-bs Rpl35 Tbc1d2b Zfp106 mt-Nd5 Flnc Rasa3 Prrc2c mt-Cytb Lrp1 Ttn Egfr Myl6b Gm28661 Gm14288 Zyx Dsc2 Tead1 Creb3l1 Adamts12 Fat3 Gm28438 Capn6 Ccnd3
Ahnak Sln Tril Fabp5 Gria1 Krt17 Deptor Plec Rptn Ddx3y Tpt1 Egr1 Tubb6 Tnni1 Nfib Chrng Smtn Sorcs2 Emilin2 Lamb1 Tspan9 Mid1 Osr2 Fbn1 Mme
Rps6-ps4 Tmem119 Npr3 Ldb3 Mypn Nme2 Hmga2 Nes Cmtm3 Sostdc1 Cpa3 Fam114a1 Rpl23 Krt10 Satb2 Pitx2 Rpl7a Mylk4 Mybpc1 Tns1 Neb Angptl1 Krt5 Dsg1a Myoz2
Adamtsl1 Col26a1 Gsn Ncor2 Slc16a2 Zim1 Atp2a1 Rpl35rt Gm6863 Tnnt1 Sprr1a Gm9531 Gpc3 Krt14 Serpinb5 Nexn Creb5 Lad1 Mylpf Itgb1bp2 Synpo2l Pkp3 Lhx6 Gli3 Synpo2
Islr2 Ppp2r3a Nfatc4 Rps2 Rrbp1 Srpk3 Olfml3 Srcap Hjv Igf1 Olfml2b Sp1 Bnc2 S100a10 Krt15 Lgals7 Itga5 Gas7 Serpinb3a mt-Nd4 Tbx15 Phldb2 mt-Nd3 Psat1 Prr16
Smpd3 Filip1l Thbs4 Hba-a1 Evpl Ago2 Glipr2 Zfp568 Tent5a Trim72 Rpl36a-ps2 Col17a1 Gm7536 Rab31 Anxa6 Gli2 Lhx8 Ccdc141 Cap2 Cand2 AC152063 Rpl21 Ski Mpdz Mn1
Ly6d Tpm1 Postn Mfap5 Smyd1 Krtdap Vim Igf2bp1 Fndc1 Map3k20 Rpl10a Rpl10a-ps2 Itga4 Smoc2 Cdh15 Megf6 Tln1 Uty Fosl2 Eif4a-ps4 Col6a1 Rpl23a Dlk1 Skp2 Mef2c Egfl6
Efemp1 Rps26 Trp63 Atp2b4 Purb Matn2 Cavin2 Fos Krt6b Grhl3 Meox2 BC100530 Myom3 Cma1 Arhgap36 Pkp1 Igdcc4 Rpl11 Vcl Mest Smpx Agl Col1a2 Dkk2 Srrm2
Igfbpl1 Fbn2 Gm21092 Myod1 Zfp185 Prss12 Lhfpl2 Myh8 Ankrd44 Angpt1 Fndc5 Sh3pxd2b Jph2 mt-Co1 Ddr2 Igfbp5 Col5a1 Dpt Phospho1 Chrna1 Col6a3 Ptch1 Frem1 Frem2 Tnni2
Prss35 Peg3 Rps12 Lsp1 Ngfr Hbb-bt Pygm Samd4 Fras1 Fam167a Myh3 Thbs2 Slc13a5 Tln2 Panx3 Zeb2 Dhrs2 Prrx1 Rplp0 Myl4 Alpk3 Hic1

Down-regulated or lower (496):
9530068E07Rik, Acan, Aco2, Actb, Actg1, Actr3, Adgra2, Agrn, Akr1a1, Aldoa, Aldoc, Anxa5, Aox2, Ap2m1, Aplp1, Aplp2, Apod, Apoe, App, Aqp1, Aqp4, Arf1, Arf3, Arl6ip1, Atf5,
Atp11a, Atp1a1, Atp1a2, Atp1a3, Atp1b1, Atp2a2, Atp5f1a, Atp5f1b, Atp5mc3, Atp6v0c, Atp6v1a, Atxn7l3b, Azin1, B230219D22Rik, Basp1, BC005537, Bcl7a, Bgn, Bpifa1, Bpifb9b, Bpnt2, Bsg, Bzw1, Cadm1, Calb2,
Calm1, Calm2, Calm3, Calr, Calu, Canx, Cbr2, Cbx3, Cbx6, Ccn2, Ccni, Ccp110, Cct4, Cct7, Cd164, Cd24a, Cd63, Cd81, Cd82, Cd9, Cdc42, Cdc50a, Cebpg, Celsr1, Cenpb,
Cfl1, Chchd2, Chd4, Chst11, Chtop, Ckb, Cldn11, Clic6, Clstn1, Cltc, Cmip, Cmtm4, Cnbp, Cnmd, Col10a1, Col11a1, Col11a2, Col16a1, Col27a1, Col2a1, Col4a1, Col4a2, Col8a2, Col9a1, Col9a2,
Col9a3, Comp, Cotl1, Cox6a1, Cpe, Cpm, Crabp1, Crmp1, Crocc2, Csnk1a1, Csnk1d, Ctdsp2, Ctnnb1, Ctsb, Ctsd, Cxadr, Cyfip2, Cyp2a5, Nopchap1, Dcaf7, Dctn1, Dcx, Ddr1, Ddx17, Ddx3x,
Ddx5, Ddx6, Deup1, Dnaja1, Dnajc5, Dpysl3, Dpysl5, Dstn, Dync1i2, Dynll1, Dynll2, Dynlt1b, Ebf1, Ebf2, Ebf3, Eef1a1, Eef2, Eid1, Eif1, Eif2s3x, Eif4a1, Eif4a2, Eif4g2, Eif4h, Eif5,
Elavl3, Ell3, Eno1, Entpd5, Epcam, Epyc, Etnk1, Ewsr1, Ezr, Fabp7, Fam20b, Fgfr3, Fkbp4, Fkbp9, Fmod, Foxj1, Fstl1, Fstl5, Fth1, Fus, G3bp2, Gabbr1, Ganab, Gap43, Gata2,
Gdi1, Gfy, Ghitm, Gja1, Glul, Gm10288, Gm10359, Uba52rt, Gm12671, Gm15500, GM15662, Gm29216, Gm5641, Gm9843, Gnal, Gnao1, Gnb1, Gnb2, Gpm6a, Gprasp1, Gstm1, Gtf2i, H1f0, H2az1, H3f3a,
H3f3b, Hap1, Hapln1, Hdac2, Hdlbp, Hipk1, Hmgb2, Hmgcs1, Hnrnpa0, Hnrnpa1, Hnrnpa2b1, Hnrnpa3, Hnrnpf, Hnrnph1, Hnrnpk, Hnrnpu, Homer2, Hsbp1, Hsp90aa1, Hsp90ab1, Hsp90b1, Hspa4l, Hspa5, Hspa8, Hspd1,
Idh1, Igfbp2, Igfbp4, Ina, Inpp5f, Islr, Itm2b, Itm2c, Ivns1abp, Kdm5c, Kif1a, Kif1b, Kif5b, Kif5c, Klc1, Krt18, Krt8, Lamp1, Lamp2, Laptm4a, Lars2, Ldha, Ldhb, Lhx2, Lin7c,
Lrrc23, Ly6e, Maged1, Map1b, Map1lc3b, Map2, Map6, Mapk8ip1, Mapre2, Mapt, Marcks, Marcksl1, Matn1, Matn3, Matn4, Matr3, Maz, Mcf2l, Mdh1, Meltf, Mgp, Mlec, Mllt11, Morf4l1, Msi2,
Mtpn, Nap1l1, Ncam1, Ndn, Ndrg2, Nedd4, Nefl, Nefm, Nfe2l1, Noct, Nrep, Nsg1, Nsg2, Nucleolin, Nudc, Oat, Oaz1, Oaz2, Odf2, Oga, Olfm1, Olfm5, Oxct1, P4ha1, P4hb,
Pabpc1, Pafah1b1, Papss2, Parva, Pcbp2, Pdia3, Pdia4, Pdia6, Pebp1, Pfkl, Pfn1, Pgam1, Pgk1, Pgrmc1, Gpi1, Pkia, Pkm, Plod2, Plxnb1, Plxnb2, Polr2m, Por, Ppia, Ppp1cb, Ppp1r15b,
Ppp2r1a, Prdx1, Prkar1a, Prrc2a, Prrc2b, Psap, Psip1, Ptgds, Ptges3, Ptma, Ptms, Ptn, Ptp4a1, Ptprf, Rab10, Rab11fip4, Rab1a, Rab6a, Rab6b, Rad21, Ran, Rbbp4, Rbm15b, Rbm39, Rcc2,
Rcn2, Rcor1, Reep1, Reep5, Reg3g, Rfk, Rgs5, Rnf14, Rnf145, Rpl10-ps3, Rpl13a, Rpl18, Rpl27-ps3, Rpl3, Rpl30, Rpl39, Rpl6, Rpl7, Rpn2, Rps11, Rps12-ps3, Rps17, Rps18, Rps19, Rps21,
Rps27a, Rps28, Rps3, Rps3a1, Rps4x, Rps5, Rps6, Rps8, Rps9, Rrp1, Rsrp1, Rtn1, Rtn3, Rtn4, Rufy3, Saraf, Sbk1, Scd2, Scube3, Sdc3, Sdcbp, Sec61a1, Selenot, Serinc1, Serinc3,
Serpinh1, Sf3b1, Sfpq, Sfrp1, Sh3bgrl, Skp1, Slc12a2, Slc25a3, Slc25a4, Slc2a1, Slc38a2, Slc38a6, Slc6a6, Slc7a5, Smarca5, Snhg11, Snrnp70, Sorbs2, Sox9, Sparc, Sparcl1, Spint2, Spock1, Spock2, Spop,
Sptan1, Sptbn1, Sqle, Srsf1, Srsf2, Srsf3, Srsf5, Ssr3, Stmn1, Stmn2, Stmn3, Strbp, Stt3a, Stxbp1, Susd5, Synpo, Syp, Syt11, Syt4, Tardbp, Tcp1, Tex15, Tgfbr1, Tgm2, Thbs1,
Tkt, Tm9sf2, Tm9sf3, Tmbim6, Tmed10, Tmed9, Tmem59, Tmsb4x, Tmx1, Top2b, Tpi1, Tpt1-ps3, Trim37, Trim66, Tsc22d1, Tshz2, Tspan13, Tspan3, Tspyl4, Ttc3, Tuba1a, Tuba1b, Tubb5, Tubb2a, Tubb2b,
Tubb3, Tubb4b, Txnip, Tyro3, Uba1, Ubb, Ube2d3, Uchl1, Ucp2, Ugdh, Ugt2a1, Vcp, Vdac1, Wdr6, Wwp2, Ywhab, Ywhae, Ywhag, Ywhah, Ywhaq, Ywhaz
